Organism: Homo sapiens
Source: Harmonizome dataset LINCS L1000 CMAP CRISPR Knockout Consensus Signatures
Set type: gene perturbation
Association: gene-gene associations by differential expression of gene A following perturbation of gene B
Measurement: gene expression by L1000 assay

Increased expression (249):
SRPX, ADH1B, GNAS, FCGBP, SFRP1, HLA-DRA, CD74, FABP4, MGP, CXCL12, SLC26A2, HLA-DPA1, A2M, NRN1, PROM1, GPM6B, PLA2G2A, FABP7, SPARCL1, AQP1, LGALS13, MYH10, C7, SDC1, TGFBR3,
LTF, ITGA6, COG2, PDGFRA, ZW10, SERPINF1, XPO7, SERPINA5, MOXD1, FABP1, SPARC, TIMP3, IQGAP2, PCOLCE2, CLEC2B, GAS1, CHRDL1, CHP1, CD59, CD53, DCN, CCN2, CD69, LUM, PTCH1,
ZFP36L2, TUBB2A, TGFBR2, HLA-DRB1, AOX1, COL9A3, STK10, FBLN5, ST6GAL1, TDP1, SLC5A6, WWTR1, MEF2C, S100B, POLR2D, C3, AOC3, CES1, GPX3, AEBP1, IRF6, SERPINA3, PODXL, NFATC3, CBFB,
SERPINE2, JCHAIN, C1R, SORL1, LPAR6, LAPTM5, ALDH6A1, LCP1, PTGIS, PLTP, PTGER4, CXCL14, SORBS1, FAM3C, ABCA8, FERMT2, CAV1, ID3, ADGRG6, AMDHD2, IARS2, CRYBG1, SLC39A14, TSPAN7, SORD,
DMAC2L, SYNE3, PIP5K1B, FZD6, MYH11, CEBPA, CLCA2, JAM2, FBN1, CTSC, NDC80, ALDH9A1, TNFSF13B, TMT1A, PCYOX1, PURA, SCNN1A, FXYD3, GGH, PRRX1, MFHAS1, C1orf115, CHEK1, CD58, NCAM1,
ATRAID, PALMD, SLPI, GPC3, CALML5, STOM, SLC27A2, F3, CASP10, TFPI, CDH1, UGT2B28, PTPRZ1, PLPBP, ISLR, ACSF2, EPB41L4B, CLDN8, LGALS1, ANKRD46, PLN, FMO1, AQP3, CCL5, IGF1,
CYTL1, TBC1D31, STAP2, ISCU, SOBP, HPGD, OLFM4, PLSCR4, ACP5, UNG, GLT8D1, PBX3, MXRA5, BCHE, NIBAN1, PIK3R1, EMP2, SCRG1, DNAJA3, CEACAM1, CD200, CARMIL1, MDH1, TPX2, MAN1C1,
TCF21, DLGAP5, COLEC12, ATP1A1, RPS6KA1, COL15A1, NSDHL, LEF1, MARCKS, AKR1B10, MCM9, PRKD3, CPVL, CHPT1, ASCL1, SMC1A, KIFAP3, PIGP, HBB, PDE3B, SPCS1, KRT5, TCTN3, MREG, SGCE,
SDC2, ARHGEF3, WFDC1, AZGP1, SLIT2, PER3, TOR1AIP1, FMO2, TICAM1, ACTG2, SPTBN1, CD302, ADIPOQ, PDIA3, ANGPT1, RPS5, SELENOP, GANAB, ROBO1, WIPF1, CLIC5, C1QA, CD34, GATM, PLP1,
C1RL, HTRA1, WDR26, HMGCS2, HEY1, FAM162A, OGN, ATAD2, CX3CL1, POLE2, CD96, KIF15, BAALC, SATB2, ADH1C, MT1F, STEAP1, ASPN, PRR5L, DNASE1L3, UTRN, AKAP12, LOC730101, RHOBTB3

Decreased expression (250):
STC2, LSM5, SLC7A11, HSPB8, PLK2, LDOC1, MET, HSPA1A, E2F2, CXCL8, PFDN4, BASP1, SERPINB2, NOTCH2NLA, PF4, CRABP2, EIF1AY, TRIB3, ASNS, CLCN4, TGFBI, SLC25A14, RPS17, S100A12, CA12,
TESC, FBN2, ARMCX3, TBL1X, BID, ATP2B1, TNFAIP2, TUFT1, CPB1, KDM5D, HMOX1, TCTA, UCHL1, MNDA, BEX3, RPS4Y1, MDK, CSF3R, CXCL5, FIS1, ZMYM2, KRT18, ZNF721, FRS2, ATP8B1,
PKM, ZNF160, SULT1C2, SYT1, MN1, TIMP1, MARCKSL1, PPP1R15A, PLXND1, GAL, CLNS1A, SLC7A8, YTHDF1, ABHD4, ARPP19, PPBP, TRIP6, FBXW12, IFI6, TLR2, GLA, SLC16A4, KRAS, CUX1, JCAD,
OGT, TPD52L1, KIF1A, PXDN, S100A11, GMPR, MID1IP1, TLR4, CPS1, LUC7L3, KCTD5, KBTBD11, SHMT2, BRINP1, REG1A, PFKFB3, PDE10A, S100A9, FXR1, MAP1A, BDNF, DDX3Y, VEGFA, FZD2, ZNF580,
ANKRD11, SLC16A6, PLCB1, DRAP1, NRGN, ADAM9, PLA1A, TLK2, ABCC4, PLAAT3, LPAR1, MAP4K4, BEX1, RNF19B, RBFOX1, SERPINB1, ARMCX6, CHAC1, SLC2A6, P3H2, IL11, CCDC92, REC8, RIT1, GPR88,
CFP, ARMCX2, PPDPF, CDH6, ITGA5, SLCO4C1, AGRN, ZNF611, IFIT3, SFN, LRP8, PDGFC, SPON2, NOTCH3, PRKCI, MBNL2, JUP, CDKN1A, DNALI1, TUBA4A, NTS, KRT14, TFPI2, ZBTB20, AIM2,
IFRD1, SLC4A3, CSTA, NCDN, RAPGEF2, FXYD2, NFE2, SPEN, RYR1, EREG, PHKA2, TARS1, SPATA20, UBE2D1, MBOAT7, KIAA0930, MAP3K7CL, PPM1B, TENT5A, GRSF1, TYMP, KLF7, KRT34, HERC6, CDC37L1,
TES, SNAPC1, DGKD, ERBB4, HSPA6, GADD45A, PLOD2, IRS1, SPRR3, ZBTB43, USP3, MED13, IGHMBP2, INSL3, MYOM1, TNFAIP6, RNF24, HAUS2, GARS1, UBA6, KCNMA1, AKAP8L, POTEKP, FPR2, TNNT1,
FPR1, TNK2, SMS, BCAT2, RBM47, SEL1L3, UTP11, ASS1, WDTC1, CYP1B1, PCDH17, IL7R, GNG11, ECHDC3, STAG2, H2BC12, AKAP17A, SERPINH1, CDK5RAP3, JARID2, RAB32, KDM6A, HAL, APOLD1, IRF9,
SLC3A2, PTPN13, TTC39A, PSG4, ELANE, PPFIA1, RIN2, ZNF532, EOLA1, ANO3, CACNA2D2, TRIO, SEC61G, ARHGAP26, SOX4, IL1RN, EOLA2, KIAA0319L, SELENOW, ABCC8, GAB2, ZYX, RRAGC, H2AZ1, ARGLU1

Gene list: CRH
corticotropin releasing hormone. Corticotropin-releasing hormone is secreted by the paraventricular nucleus (PVN) of the hypothalamus in response to stress. Marked reduction in this protein has been observed in association with Alzheimer disease and autosomal recessive hypothalamic corticotropin deficiency has multiple and potentially fatal metabolic consequences including hypoglycemia and hepatitis. In addition to production in the hypothalamus, this protein is also synthesized in peripheral tissues, such as T lymphocytes and is highly expressed in the placenta. In the placenta it is a marker that determines the length of gestation and the timing of parturition and delivery. A rapid increase in circulating levels of the hormone occurs at the onset of parturition, suggesting that, in addition to its metabolic functions, this protein may act as a trigger for parturition. [provided by RefSeq, Apr 2010] (NCBI Entrez Gene Database, 1392)
Link: https://ncbi.nlm.nih.gov/gene/1392
